# Ixazomib citrate_RKO

Organism: Homo sapiens
Source: Harmonizome dataset Tahoe Therapeutics Tahoe 100M Perturbation Atlas
Set type: drug perturbation
Association: gene-drug perturbation associations by differential expression of gene following drug perturbation
Measurement: gene expression by RNA-seq

Ixazomib citrate perturbation in RKO cell line (Tahoe Therapeutics)

Increased expression (100):
- HSP90AA1 (heat shock protein 90 alpha family class A member 1)
- HSP90AB1 (heat shock protein 90 alpha family class B member 1)
- HSPD1 (heat shock protein family D (Hsp60) member 1)
- ITGB1 (integrin subunit beta 1)
- HDAC9 (histone deacetylase 9)
- LAMB3 (laminin subunit beta 3)
- RPS3 (ribosomal protein S3)
- HSP90B1 (heat shock protein 90 beta family member 1)
- KMT2E (lysine methyltransferase 2E (inactive))
- SRRM2 (serine/arginine repetitive matrix 2)
- POTEF (POTE ankyrin domain family member F)
- FTL (ferritin light chain)
- EEF1G (eukaryotic translation elongation factor 1 gamma)
- TTR (transthyretin)
- RPS2 (ribosomal protein S2)
- PPP3CA (protein phosphatase 3 catalytic subunit alpha)
- IGF2BP2 (insulin like growth factor 2 mRNA binding protein 2)
- MMAB (metabolism of cobalamin associated B)
- LDHA (lactate dehydrogenase A)
- RPS6 (ribosomal protein S6)
- BHLHE40 (basic helix-loop-helix family member e40)
- ZFP36L1 (ZFP36 like 1 zinc finger CCCH-type)
- PPP1R15A (protein phosphatase 1 regulatory subunit 15A)
- HSPA8 (heat shock protein family A (Hsp70) member 8)
- MCTP1 (multiple C2 and transmembrane domain containing 1)
- APLP2 (amyloid beta precursor like protein 2)
- PBX3 (PBX homeobox 3)
- RPL3 (ribosomal protein L3)
- HSPA9 (heat shock protein family A (Hsp70) member 9)
- MAST4 (microtubule associated serine/threonine kinase family member 4)
- DSCAM (DS cell adhesion molecule)
- NPM1 (nucleophosmin 1)
- CAPRIN2 (caprin family member 2)
- HIVEP2 (HIVEP zinc finger 2)
- KTN1 (kinectin 1)
- P4HB (prolyl 4-hydroxylase subunit beta)
- P4HA1 (prolyl 4-hydroxylase subunit alpha 1)
- CALR (calreticulin)
- PPP2R2A (protein phosphatase 2 regulatory subunit Balpha)
- FRMD4A (FERM domain containing 4A)
- RACK1 (receptor for activated C kinase 1)
- HSPA4 (heat shock protein family A (Hsp70) member 4)
- SET (SET nuclear proto-oncogene)
- SPTAN1 (spectrin alpha, non-erythrocytic 1)
- HSPA5 (heat shock protein family A (Hsp70) member 5)
- TPM3 (tropomyosin 3)
- CHORDC1 (cysteine and histidine rich domain containing 1)
- DGKI (diacylglycerol kinase iota)
- UBB (ubiquitin B)
- CORO1C (coronin 1C)
- HNRNPA2B1 (heterogeneous nuclear ribonucleoprotein A2/B1)
- SFTPA2 (surfactant protein A2)
- ADAM9 (ADAM metallopeptidase domain 9)
- RPL14 (ribosomal protein L14)
- PAPOLA (poly(A) polymerase alpha)
- MYL6 (myosin light chain 6)
- DSTN (destrin, actin depolymerizing factor)
- BRD2 (bromodomain containing 2)
- EEF1A1 (eukaryotic translation elongation factor 1 alpha 1)
- CRIM1 (cysteine rich transmembrane BMP regulator 1)
- YTHDC1 (YTH N6-methyladenosine RNA binding protein C1)
- FLNB (filamin B)
- NAMPT (nicotinamide phosphoribosyltransferase)
- PSME4 (proteasome activator subunit 4)
- SPAG9 (sperm associated antigen 9)
- RPS12 (ribosomal protein S12)
- CCT3 (chaperonin containing TCP1 subunit 3)
- FKBP15 (FKBP prolyl isomerase family member 15)
- ATP2A2 (ATPase sarcoplasmic/endoplasmic reticulum Ca2+ transporting 2)
- KIF1B (kinesin family member 1B)
- TMF1 (TATA element modulatory factor 1)
- HERC4 (HECT and RLD domain containing E3 ubiquitin protein ligase 4)
- TSC22D2 (TSC22 domain family member 2)
- ELL2 (elongation factor for RNA polymerase II 2)
- MACF1 (microtubule actin crosslinking factor 1)
- TOX4 (TOX high mobility group box family member 4)
- CLU (clusterin)
- KMT2C (lysine methyltransferase 2C)
- CALD1 (caldesmon 1)
- SRRM1 (serine and arginine repetitive matrix 1)
- CACYBP (calcyclin binding protein)
- JUN (Jun proto-oncogene, AP-1 transcription factor subunit)
- EFNB2 (ephrin B2)
- YBX1 (Y-box binding protein 1)
- ETNK1 (ethanolamine kinase 1)
- UBC (ubiquitin C)
- RIOK3 (RIO kinase 3)
- DYNC1H1 (dynein cytoplasmic 1 heavy chain 1)
- CRY1 (cryptochrome circadian regulator 1)
- SAMD4A (sterile alpha motif domain containing 4A)
- OPTN (optineurin)
- NRDC (nardilysin convertase)
- CCT5 (chaperonin containing TCP1 subunit 5)
- ZNF654 (zinc finger protein 654)
- ACTG1 (actin gamma 1)
- CD68 (CD68 molecule)
- TM4SF19 (transmembrane 4 L six family member 19)
- DAPK3 (death associated protein kinase 3)
- AKAP9 (A-kinase anchoring protein 9)
- PTPN1 (protein tyrosine phosphatase non-receptor type 1)

Decreased expression (100):
- MT2A (metallothionein 2A)
- PARD3 (par-3 family cell polarity regulator)
- RPLP1 (ribosomal protein lateral stalk subunit P1)
- IARS1 (isoleucyl-tRNA synthetase 1)
- RPS24 (ribosomal protein S24)
- IFI16 (interferon gamma inducible protein 16)
- PTMA (prothymosin alpha)
- PTK2 (protein tyrosine kinase 2)
- PRRC2B (proline rich coiled-coil 2B)
- TMSB10 (thymosin beta 10)
- DIAPH3 (diaphanous related formin 3)
- SMURF2 (SMAD specific E3 ubiquitin protein ligase 2)
- RBM25 (RNA binding motif protein 25)
- TPT1 (tumor protein, translationally-controlled 1)
- SEMA3A (semaphorin 3A)
- TCF12 (transcription factor 12)
- ANKRD17 (ankyrin repeat domain 17)
- HMGA1 (high mobility group AT-hook 1)
- MTAP (methylthioadenosine phosphorylase)
- TFDP2 (transcription factor Dp-2)
- MTHFD1L (methylenetetrahydrofolate dehydrogenase (NADP+ dependent) 1 like)
- GAPDH (glyceraldehyde-3-phosphate dehydrogenase)
- RPLP0 (ribosomal protein lateral stalk subunit P0)
- STAT1 (signal transducer and activator of transcription 1)
- CARD16 (caspase recruitment domain family member 16)
- TXNRD1 (thioredoxin reductase 1)
- ZFAND3 (zinc finger AN1-type containing 3)
- HMGA2 (high mobility group AT-hook 2)
- DLC1 (DLC1 Rho GTPase activating protein)
- VTI1A (vesicle transport through interaction with t-SNAREs 1A)
- RPLP2 (ribosomal protein lateral stalk subunit P2)
- NF1 (neurofibromin 1)
- CMSS1 (cms1 ribosomal small subunit homolog)
- RPL35A (ribosomal protein L35a)
- RPS25 (ribosomal protein S25)
- ATAD2 (ATPase family AAA domain containing 2)
- PARP14 (poly(ADP-ribose) polymerase family member 14)
- EIF2AK2 (eukaryotic translation initiation factor 2 alpha kinase 2)
- ANTXR2 (ANTXR cell adhesion molecule 2)
- ANKRD11 (ankyrin repeat domain 11)
- SPIDR (scaffold protein involved in DNA repair)
- RPL23 (ribosomal protein L23)
- C2CD2 (C2 calcium dependent domain containing 2)
- ZNF438 (zinc finger protein 438)
- GNAS (GNAS complex locus)
- HM13 (histocompatibility minor 13)
- NUP214 (nucleoporin 214)
- AGO2 (argonaute RISC catalytic component 2)
- TNFRSF10B (TNF receptor superfamily member 10b)
- EXT1 (exostosin glycosyltransferase 1)
- PSMB7 (proteasome 20S subunit beta 7)
- PHF14 (PHD finger protein 14)
- FAF1 (Fas associated factor 1)
- MAPK8 (mitogen-activated protein kinase 8)
- HMGB1 (high mobility group box 1)
- UGGT2 (UDP-glucose glycoprotein glucosyltransferase 2)
- RPL38 (ribosomal protein L38)
- LRRFIP1 (LRR binding FLII interacting protein 1)
- GTPBP4 (GTP binding protein 4)
- XRN2 (5'-3' exoribonuclease 2)
- SMURF1 (SMAD specific E3 ubiquitin protein ligase 1)
- MAP4 (microtubule associated protein 4)
- STAU1 (staufen double-stranded RNA binding protein 1)
- KPNB1 (karyopherin subunit beta 1)
- RPL36A (ribosomal protein L36a)
- SLC38A1 (solute carrier family 38 member 1)
- GOLM2 (golgi membrane protein 2)
- RPS15 (ribosomal protein S15)
- TUBB4B (tubulin beta 4B class IVb)
- RPS16 (ribosomal protein S16)
- YWHAZ (tyrosine 3-monooxygenase/tryptophan 5-monooxygenase activation protein zeta)
- ACAP2 (ArfGAP with coiled-coil, ankyrin repeat and PH domains 2)
- PHLDA1 (pleckstrin homology like domain family A member 1)
- YWHAB (tyrosine 3-monooxygenase/tryptophan 5-monooxygenase activation protein beta)
- BRAF (B-Raf proto-oncogene, serine/threonine kinase)
- GPHN (gephyrin)
- FUBP3 (far upstream element binding protein 3)
- RPS13 (ribosomal protein S13)
- SMARCC1 (SWI/SNF related BAF chromatin remodeling complex subunit C1)
- SNX14 (sorting nexin 14)
- FBXW11 (F-box and WD repeat domain containing 11)
- SMC4 (structural maintenance of chromosomes 4)
- ZFYVE9 (zinc finger FYVE-type containing 9)
- RPL7A (ribosomal protein L7a)
- AHNAK (AHNAK nucleoprotein)
- EXOC6B (exocyst complex component 6B)
- XPO4 (exportin 4)
- IMMP2L (inner mitochondrial membrane peptidase subunit 2)
- CSE1L (chromosome segregation 1 like)
- RBL1 (RB transcriptional corepressor like 1)
- VEPH1 (ventricular zone expressed PH domain containing 1)
- FOXP1 (forkhead box P1)
- SETX (senataxin)
- RPS20 (ribosomal protein S20)
- KRR1 (KRR1 small subunit processome component)
- CLIP1 (CAP-Gly domain containing linker protein 1)
- EIF3E (eukaryotic translation initiation factor 3 subunit E)
- ACACA (acetyl-CoA carboxylase alpha)
- ASAP1 (ArfGAP with SH3 domain, ankyrin repeat and PH domain 1)
- VDAC1 (voltage dependent anion channel 1)
